BRD-K42021584_-666_HEPG2_6.0_h_10.0_um
Homo sapiens, Harmonizome dataset LINCS L1000 CMAP Signatures of Differentially Expressed Genes for Small Molecules

Set type: small molecule perturbation
Association: gene-small molecule associations by differential expression of gene following small molecule perturbation
Measurement: gene expression by L1000 assay

Increased expression (96):
- 1060P11.3
- ACTC1 (actin alpha cardiac muscle 1)
- ADGRF5 (adhesion G protein-coupled receptor F5)
- ADIRF (adipogenesis regulatory factor)
- APOLD1 (apolipoprotein L domain containing 1)
- AQP3 (aquaporin 3 (Gill blood group))
- AREG (amphiregulin)
- ATF3 (activating transcription factor 3)
- C3AR1 (complement C3a receptor 1)
- CCN1 (cellular communication network factor 1)
- CCN2 (cellular communication network factor 2)
- CD24 (CD24 molecule)
- CD40 (CD40 molecule)
- CD55 (CD55 molecule (Cromer blood group))
- CD9 (CD9 molecule)
- CDC42EP3 (CDC42 effector protein 3)
- CHIC2 (cysteine rich hydrophobic domain 2)
- CHN2 (chimerin 2)
- CLDN3 (claudin 3)
- CPE (carboxypeptidase E)
- CXADR (CXADR cell adhesion molecule)
- CXCL11 (C-X-C motif chemokine ligand 11)
- CXCL14 (C-X-C motif chemokine ligand 14)
- DEFA5 (defensin alpha 5)
- DUSP1 (dual specificity phosphatase 1)
- EDN1 (endothelin 1)
- EGR1 (early growth response 1)
- EGR2 (early growth response 2)
- EGR3 (early growth response 3)
- EMP1 (epithelial membrane protein 1)
- EPHA2 (EPH receptor A2)
- ESM1 (endothelial cell specific molecule 1)
- ETS2 (ETS proto-oncogene 2, transcription factor)
- F2RL1 (F2R like trypsin receptor 1)
- FGL2 (fibrinogen like 2)
- FLNA (filamin A)
- FOSB (FosB proto-oncogene, AP-1 transcription factor subunit)
- FOSL1 (FOS like 1, AP-1 transcription factor subunit)
- FOSL2 (FOS like 2, AP-1 transcription factor subunit)
- GADD45B (growth arrest and DNA damage inducible beta)
- GSE1 (Gse1 coiled-coil protein)
- H1-0 (H1.0 linker histone)
- HBEGF (heparin binding EGF like growth factor)
- IER2 (immediate early response 2)
- IER3 (immediate early response 3)
- IGFBP2 (insulin like growth factor binding protein 2)
- INHBA (inhibin subunit beta A)
- INHBB (inhibin subunit beta B)
- IRF6 (interferon regulatory factor 6)
- ITGA5 (integrin subunit alpha 5)
- JUN (Jun proto-oncogene, AP-1 transcription factor subunit)
- JUNB (JunB proto-oncogene, AP-1 transcription factor subunit)
- KCNJ2 (potassium inwardly rectifying channel subfamily J member 2)
- KLF4 (KLF transcription factor 4)
- KLF6 (KLF transcription factor 6)
- KLHL24 (kelch like family member 24)
- KRT18 (keratin 18)
- LDLRAD4 (low density lipoprotein receptor class A domain containing 4)
- LDOC1 (LDOC1 regulator of NFKB signaling)
- LPP (LIM domain containing preferred translocation partner in lipoma)
- MAFF (MAF bZIP transcription factor F)
- MAP7 (microtubule associated protein 7)
- MGAM (maltase-glucoamylase)
- MYC (MYC proto-oncogene, bHLH transcription factor)
- NEBL (nebulette)
- NR4A1 (nuclear receptor subfamily 4 group A member 1)
- NR4A2 (nuclear receptor subfamily 4 group A member 2)
- NR4A3 (nuclear receptor subfamily 4 group A member 3)
- NUAK1 (NUAK family kinase 1)
- PALLD (palladin, cytoskeletal associated protein)
- PDLIM5 (PDZ and LIM domain 5)
- PER1 (period circadian regulator 1)
- PON3 (paraoxonase 3)
- RGCC (regulator of cell cycle)
- RGS5 (regulator of G protein signaling 5)
- RHOB (ras homolog family member B)
- RRP8 (ribosomal RNA processing 8)
- SAT1 (spermidine/spermine N1-acetyltransferase 1)
- SERPINE1 (serpin family E member 1)
- SIK1 (salt inducible kinase 1)
- SLC2A3 (solute carrier family 2 member 3)
- SMAD3 (SMAD family member 3)
- SPRY1 (sprouty RTK signaling antagonist 1)
- SULF1 (sulfatase 1)
- TACC2 (transforming acidic coiled-coil containing protein 2)
- TACSTD2 (tumor associated calcium signal transducer 2)
- THBD (thrombomodulin)
- TLR4 (toll like receptor 4)
- TM4SF1 (transmembrane 4 L six family member 1)
- TRD (T cell receptor delta locus)
- TRDV3 (T cell receptor delta variable 3)
- TRIB1 (tribbles pseudokinase 1)
- VWF (von Willebrand factor)
- XIST (X inactive specific transcript)
- ZFP36 (ZFP36 zinc finger CCCH-type)
- ZFP36L1 (ZFP36 like 1 zinc finger CCCH-type)

Decreased expression (66):
AKAP7, STEAP1, FASTKD5, PIK3R1, RPS11, UCHL1, C6orf62, TASOR, USP34, FBXO9, IQGAP2, PLAC8, FEZ1, ABHD3, OGT, C1S, DHRS2, LDHB, C2CD2, NUP62, SLC4A4, EED, MAGED1, DNAJB1, GOLPH3L,
SYNE3, HSPA8, DCN, TSPAN13, BST2, VLDLR, HSPA1A, CDC7, GAS1, PNISR, LUC7L3, DUSP22, PRP4K, NT5DC2, RSRP1, ANKRD10, IL6ST, JCHAIN, NRIP3, UNC119B, TRAK2, EIF5, TARDBP, PARP2, GOLGA8A,
EZH2, CLINT1, TSEN2, CCNF, TTC3, KHDC4, GNG11, VAMP1, GOLGA8B, POLE2, RPL27A, CDKN2A, MACIR, CDC25A, PRKCA, METTL3
